Organism: Homo sapiens
Source: Enrichr library LINCS L1000 Chem Pert
Set type: genes differentially expressed after treatment with a drug or compound
Resource: https://clue.io/

Up-regulated or higher (66):
- ADAM28 (ADAM metallopeptidase domain 28)
- ANK2 (ankyrin 2)
- ARHGAP26 (Rho GTPase activating protein 26)
- ARPC2 (actin related protein 2/3 complex subunit 2)
- ASB4 (ankyrin repeat and SOCS box containing 4)
- ASMTL (acetylserotonin O-methyltransferase like)
- ATP2C1 (ATPase secretory pathway Ca2+ transporting 1)
- AZGP1P1 (AZGP1 pseudogene 1)
- C5 (complement C5)
- CACNB2 (calcium voltage-gated channel auxiliary subunit beta 2)
- CAMK2G (calcium/calmodulin dependent protein kinase II gamma)
- CASC3 (CASC3 exon junction complex subunit)
- CASP6 (caspase 6)
- CCL17 (C-C motif chemokine ligand 17)
- CEP68 (centrosomal protein 68)
- CLU (clusterin)
- COPS8 (COP9 signalosome subunit 8)
- CORO1A (coronin 1A)
- CYP4B1 (cytochrome P450 family 4 subfamily B member 1)
- CYP4F11 (cytochrome P450 family 4 subfamily F member 11)
- DENND3 (DENN domain containing 3)
- DPYD (dihydropyrimidine dehydrogenase)
- DR1 (down-regulator of transcription 1)
- DYRK1B (dual specificity tyrosine phosphorylation regulated kinase 1B)
- EIF1AX (eukaryotic translation initiation factor 1A X-linked)
- ESYT1 (extended synaptotagmin 1)
- ETAA1 (ETAA1 activator of ATR kinase)
- FEZ2 (fasciculation and elongation protein zeta 2)
- FGA (fibrinogen alpha chain)
- FKBP14 (FKBP prolyl isomerase 14)
- FZD2 (frizzled class receptor 2)
- GGCX (gamma-glutamyl carboxylase)
- GYG2 (glycogenin 2)
- IL6ST (interleukin 6 cytokine family signal transducer)
- IPO9 (importin 9)
- KCNJ12 (potassium inwardly rectifying channel subfamily J member 12)
- MAPRE3 (microtubule associated protein RP/EB family member 3)
- MBNL1 (muscleblind like splicing regulator 1)
- MELK (maternal embryonic leucine zipper kinase)
- MEST (mesoderm specific transcript)
- MIA2 (MIA SH3 domain ER export factor 2)
- MMP1 (matrix metallopeptidase 1)
- NUP214 (nucleoporin 214)
- PARD3 (par-3 family cell polarity regulator)
- PIGH (phosphatidylinositol glycan anchor biosynthesis class H)
- PKP1 (plakophilin 1)
- PSMA7 (proteasome 20S subunit alpha 7)
- PSMB10 (proteasome 20S subunit beta 10)
- PYGL (glycogen phosphorylase L)
- QTGAL (queuosine-tRNA galactosyltransferase)
- RAB11B (RAB11B, member RAS oncogene family)
- RAB11FIP2 (RAB11 family interacting protein 2)
- RETREG2 (reticulophagy regulator family member 2)
- RFC5 (replication factor C subunit 5)
- STX4 (syntaxin 4)
- TLE6 (TLE family member 6, subcortical maternal complex member)
- TNFRSF11B (TNF receptor superfamily member 11b)
- TPGS2 (tubulin polyglutamylase complex subunit 2)
- ZNF783 (zinc finger protein 783)
- ZNF787 (zinc finger protein 787)
- ZNF79 (zinc finger protein 79)
- ZNHIT2 (zinc finger HIT-type containing 2)
- ZNHIT3 (zinc finger HIT-type containing 3)
- ZNHIT6 (zinc finger HIT-type containing 6)
- ZPBP (zona pellucida binding protein)
- ZSCAN2 (zinc finger and SCAN domain containing 2)

Down-regulated or lower (72):
- ABCA5 (ATP binding cassette subfamily A member 5)
- AIRIM (AFG2 interacting ribosome maturation factor)
- AKIRIN2-AS1
- AKR1A1 (aldo-keto reductase family 1 member A1)
- ALG8 (ALG8 alpha-1,3-glucosyltransferase)
- AMPD1 (adenosine monophosphate deaminase 1)
- ANAPC5 (anaphase promoting complex subunit 5)
- APOE (apolipoprotein E)
- APOOL (apolipoprotein O like)
- ARPC4 (actin related protein 2/3 complex subunit 4)
- ASF1A (anti-silencing function 1A histone chaperone)
- BATF (basic leucine zipper ATF-like transcription factor)
- BMP3 (bone morphogenetic protein 3)
- BRD3OS (BRD3 opposite strand)
- BTNL2 (butyrophilin like 2)
- C6orf62 (chromosome 6 open reading frame 62)
- CA5BP1 (carbonic anhydrase 5B pseudogene 1)
- CALM1 (calmodulin 1)
- CCDC25 (coiled-coil domain containing 25)
- CCDC81 (coiled-coil domain containing 81)
- CCKAR (cholecystokinin A receptor)
- CCNC (cyclin C)
- CCT8L2 (chaperonin containing TCP1 subunit 8 like 2)
- CCZ1 (CCZ1 vacuolar protein trafficking and biogenesis associated)
- CD24 (CD24 molecule)
- CD47 (CD47 molecule)
- CDC14A (cell division cycle 14A)
- CDC14B (cell division cycle 14B)
- CDC40 (cell division cycle 40)
- CDKN2A (cyclin dependent kinase inhibitor 2A)
- CGREF1 (cell growth regulator with EF-hand domain 1)
- CRBN (cereblon)
- CTAGE11P (CTAGE family member 11, pseudogene)
- CTSS (cathepsin S)
- DHRS12 (dehydrogenase/reductase 12)
- DNAJC6 (DnaJ heat shock protein family (Hsp40) member C6)
- DSG2 (desmoglein 2)
- ENPP1 (ectonucleotide pyrophosphatase/phosphodiesterase 1)
- ERG28 (ergosterol biosynthesis 28 homolog)
- ETV2 (ETS variant transcription factor 2)
- EXOSC4 (exosome component 4)
- FBXO28 (F-box protein 28)
- FBXO38 (F-box protein 38)
- FH (fumarate hydratase)
- GAPDH (glyceraldehyde-3-phosphate dehydrogenase)
- GATA1 (GATA binding protein 1)
- GJB5 (gap junction protein beta 5)
- GUCY1B1 (guanylate cyclase 1 soluble subunit beta 1)
- HBS1L (HBS1 like translational GTPase)
- HMOX1 (heme oxygenase 1)
- IKBKB (inhibitor of nuclear factor kappa B kinase subunit beta)
- KCNA10 (potassium voltage-gated channel subfamily A member 10)
- KCNA2 (potassium voltage-gated channel subfamily A member 2)
- KIF2C (kinesin family member 2C)
- KYAT3 (kynurenine aminotransferase 3)
- LMX1B (LIM homeobox transcription factor 1 beta)
- LST1 (leukocyte specific transcript 1)
- NAXD (NAD(P)HX dehydratase)
- NEDD4L (NEDD4 like E3 ubiquitin protein ligase)
- NOS2 (nitric oxide synthase 2)
- NPAS1 (neuronal PAS domain protein 1)
- NPRL3 (NPR3 like, GATOR1 complex subunit)
- NRF1 (nuclear respiratory factor 1)
- PPID (peptidylprolyl isomerase D)
- PTGDR (prostaglandin D2 receptor)
- RGS10 (regulator of G protein signaling 10)
- SMAD3 (SMAD family member 3)
- TFDP1 (transcription factor Dp-1)
- TOR1AIP1 (torsin 1A interacting protein 1)
- UTP25 (UTP25 small subunit processome component)
- VCL (vinculin)
- XIST (X inactive specific transcript)

Gene list: CPC006 A673 6H-purmorphamine-44.4
